# CPC012 PC3 6H-BRD-K19624190-10.0

Organism: Homo sapiens
Source: Enrichr library LINCS L1000 Chem Pert
Set type: genes differentially expressed after treatment with a drug or compound
Resource: https://clue.io/

Up-regulated or higher (60):
SMYD3, B4GALT4, DRD1, PTK2B, DYNC2LI1, CDKN1B, CRLF2, UBE2C, ARRB2, CPA2, HSD17B11, ATP2C1, ARHGAP28, BRS3, CEP72, CLDN7, DDX28, TRAPPC3, ABCD3, ATP1A1, EMC7, PLCE1, AKR1C2, AP3S2, HNRNPAB,
YJU2, KLHL35, MAIP1, IRF5, ZWINT, COX7C, PHKB, ADH5, ADRB3, CARMIL1, NALF2, ABCA5, CA12, PLPP1, GYS1, APOE, RFX5, C1orf54, CDHR1, CA14, NOS3, DNMT3L, EDRF1, AURKA, RBM15B,
ANKRD26, PAX4, AKR1B1, ASRGL1, DLEC1, IDUA, BHLHE40, VAV3, ERLIN1, DDX19A

Down-regulated or lower (30):
DLGAP2 IFT81 ABCE1 CLOCK ID4 COPZ1 CLTB ENPP1 ADAM17 CCDC91 KCND3 ITCH ATP6V0E1 ABHD4 NRIP3 IFNW1 ZNF10 DTX2 H2BC8 MAPKAPK2 ACAA2 POGLUT2 BBS7 ASB4 COL11A1
AOX1 IQCK GZMK NRP1 IREB2
